Organism: Mus musculus
Source: Enrichr library RNA-Seq Disease Gene and Drug Signatures from GEO
Set type: genes differentially expressed between conditions of a GEO RNA-seq study
Resource: http://www.ncbi.nlm.nih.gov/geo/

Up-regulated or higher (499):
Zfp979, Bltp2, Khdc4, Resf1, Bltp1, Spaar, Aars1, Abcc4, Actb, Actg1, Adam23, Adarb2, Afdn, Aff4, Ago2, Ahctf1, Ahnak, Ajuba, Akap12, Anapc1, Ank2, Ankrd10, Anln, Anp32a, Apc,
Apex1, Aplp2, Apoe, Arhgap19, Arid1a, Arid5b, Aspm, Atad2, Atad5, Atf5, Atf6, Atm, Atp13a3, Atp2a2, Atp6v1a, Atxn2l, AW549877, Azin1, Bcam, Bclaf1, Bcor, Bptf, Braf, Brd2, Brd8,
Brwd1, Bub1b, Bzw1, Calm2, Calr, Canx, Caprin1, Cbx1, Cbx5, Cbx7, Ccar1, Ccn2, Ccnb1, Ccnd1, Ccnf, Ccnt2, Cd59b, Cds2, Cdt1, Celf1, Cenpf, Cep192, Chchd10, Chd8, Ckap5,
Clk1, Cltc, Cmah, Cnbp, Cnot1, Cobl, Cpsf6, Csnk1a1, Ctbp2, Cth, Ctnnb1, Ctnnd1, Ctsd, Ctsl, Nopchap1, Ddx17, Ddx3x, Ddx46, Ddx5, Ddx6, Dek, Dip2b, Dkc1, Dnah8, Dnajc5,
Dnmt1, Dnmt3l, Dock5, Dst, Dstn, Dync1h1, Dynlt1b, Eed, Egr1, Eif1, Eif3a, Eif3c, Eif4g2, Eif5, Emb, Eml4, Enah, Enc1, Epas1, Epcam, Epha2, Eprs1, Erdr1x, Ermp1, Esrrb,
Etf1, Etl4, Etv5, Exo1, Fabp3, Washc2, Fam91a1, Farsb, Fat1, Fgf4, Fkbp5, Flna, Fn1, Fnbp1l, Foxd3, Foxp1, Frrs1, Fstl1, Fth1, Ftl1, Fxr1, Fxyd6, Fzd5, Gab1, Ganab,
Gars1, Gclm, Gcn1, Ghitm, Gja1, Glg1, Gls, Glul, Glyr1, Gm10182, Kpna2rt, Gm10259, Gm10359, Gm10709, Gm12671, Gm13237, Gm13456, Gm13841, Gm15459, Naa12, Gm21092, Gm29216, Gm38393, Ahcyl, Gm5869,
Gm7336, Gm8210, Gm8730, Gm8797, Gm9625, Gmfb, Gnl3l, Gnpda1, Golga4, Gpd2, Grb10, Grik3, H2ax, H3f3a, H3f3b, Hcfc1, Hdac2, Hdgf, Hells, Hmga1b, Hmgb1, Hmgb2, Hmgcs1, Hmgn1, Hmgn2,
Hmgxb4, Hmox1, Hnrnpa2b1, Hnrnpf, Hnrnph1, Hnrnpu, Hook1, Hsp90aa1, Hsp90b1, Hspa5, Hspa9, Hspg2, Huwe1, Ifitm3, Igf2r, Impact, Ipmk, Ipo5, Itga5, Ivns1abp, Jade1, Jarid2, Jmjd1c, Kdm3a, Kdm4c,
Kdm5a, Khsrp, Kif11, Kif1b, Kif5b, Klf2, Klf4, Klf5, Klhl9, Kmt2c, Knl1, Kpna2, Kpna3, Kpnb1, L1td1, Lama1, Lamc1, Lamp1, Laptm4b, Laptm5, Larp4, Lars1, Lbr, Lrp2, Luc7l2,
Ly75, Macf1, Map1b, Mapk1, Mapk1ip1l, Mars1, Mat2a, Matr3, Mbtd1, Mcl1, Mcm5, Mdm4, Mdn1, Med13, Mga, Mid1, Mki67, Msi2, mt-Co1, mt-Nd5, Mthfd2, Mtrex, Mtss1, Mybl2, Mycbp2,
Mycn, Myef2, Myo5a, Naa25, Nacc1, Nars1, Nasp, Ndc1, Nedd4, Nefl, Niban1, Nipbl, Nisch, Nktr, Nlrp4f, Nod1, Nono, Nop56, Nop58, Nr0b1, Nras, Nrp2, Nsd1, Nucks1, Nucleolin,
Nufip2, Nup153, Nvl, Odc1, Ogt, Pabir2, Papola, Pcbp2, Pcm1, Pcna-ps2, Pds5a, Pebp1, Pgd, Pgrmc1, Phc1, Phf10, Phgdh, Piezo1, Pim3, Pitpnc1, Plekhm1, Pnisr, Pnn, Pola1, Polr2a,
Pou2f1, Ppp1r12a, Ppp1r9a, Ppp2ca, Ppp4r1, Prdm2, Prdx6, Prpf4b, Prpf19, Prpf8, Prrc2a, Prrc2b, Prrc2c, Psme4, Ptbp1, Ptma, Ptprk, Pum1, Qki, Qser1, Ranbp17, Ranbp2, Rangap1, Rbm25, Rbm3,
Rbm39, Rbpj, Rbpms2, Rest, Rfc1, Rfwd3, Rif1, Rlim, Rnf10, Rpl12, Rpl34-ps1, Rpn2, Rps2-ps10, Rps3a2, Rps3a3, Rrm2, Rsrp1, Rtn3, Sall1, Sars1, Sbf2, Scarb2, Sdad1, Sdha, Sec16a,
Sec61a1, Senp3, Sephs2, Set, Setdb1, Sf1, Sf3b1, Sfpq, Shmt2, Sinhcaf, Slc16a1, Slc25a36, Slc38a1, Slc38a2, Slc38a4, Slc39a14, Slc3a2, Slc7a1, Slc7a3, Slc7a5, Smc2, Smchd1, Snrnp200, Snrpf, Socs3,
Son, Sorl1, Spen, Spp1, Spry4, Sqstm1, Srcap, Srrm2, Srrt, Srsf11, Srsf2, Srsf3, Srsf5, Srsf6, Stat3, Stmn1, Stmn2, Stt3a, Sub1, Sulf2, Syncrip, Taok1, Tcof1, Tdg, Tenm4,
Tet1, Tet2, Tfdp1, Thoc2, Thrap3, Tmeff1, Tmem245, Tnpo1, Tnrc6a, Tnrc6c, Tns3, Top2a, Topors, Tpr, Tpt1, Trim35, Trim44, Trim71, Triml1, Triml2, Trpm7, Tsc22d1, Ttc3, Ttc39b, Ttk,
Ttll4, Ttn, Tubb4b, Txnrd1, Ubald2, Ubap2l, Ubb, Ubc, Ube2d3, Ubn2, Ubqln1, Ubqln4, Ubr4, Ubr5, Uck2, Umps, Urb2, Usp22, Usp34, Usp7, Usp9x, Utp20, Vat1, Vps13b, Wars1,
Wdr43, Wdr77, Wdr82, Wnk1, Wsb1, Xpo1, Xpo4, Xpo7, Xpot, Xrn1, Ywhah, Zdbf2, Zfp266, Zfp42, Zfp532, Zfp57, Zfp704, Zfr, Zic3, Zmym4, Zfp106, Zfp292, Zfp462, Zfp568

Down-regulated or lower (498):
Zfp998, Abcc5, Abce1, AC149090, AC182748, Acly, Actn1, Actn4, Actr3, Adam19, Aebp2, Aen, Ahcy, Ahsa1, Ak4, Aldoa, Ap1s3, Apobec3, Aprt, Aqp3, Arcn1, Arih2, Arl14epl, Arpc1b, Asns,
Ass1, Atp1a1, Atp1b3, Atrx, Atxn10, Baz2a, Bbx, Bcat1, Bckdha, Bex1, Brpf3, Bsg, Btf3, C77370, Cacybp, Calcoco2, Cald1, Cand1, Capns1, Caps2, Capzb, Cbl, Ccdc117, Ccn1, Ccnb2,
Ccnd3, Ccng1, Cct2, Cct3, Cct4, Cct5, Cct7, Cct8, Cd9, Cdc34, Cdca3, Cenpa, Cfl1, Chtf18, Cic, Ckb, Clcn5, Cnn2, Col18a1, Cox4i1, Cox5a, Cox7a2, Cripto, Csrp1, Cst3,
Ctnna1, Ctnnal1, Ctr9, Cttn, Cul4b, Cyb5r3, Dag1, Ddb1, Dhx16, Diaph1, Dlc1, Dnaja2, Dnajb6, Dnm1l, Dnmt3b, Dock6, Dppa2, Dppa5a, Dusp9, Ebna1bp2, Eef1a1, Eef1b2, Eef1d, Eef1g, Eef2,
Ehd1, Eif1a, Eif2b5, Eif2s2, Eif2s3y, Eif3b, Eif3d, Eif3f, Eif3i, Eif3j1, Eif4a2, Eif4b, Eno1, Eno1b, Ewsr1, Fancm, Fau, Fbl, Fdps, Fgfr2, Fhl1, Fkbp3, Fkbp4, Flnb, Flnc,
G3bp2, Gabarapl2, Galk1, Galnt6, Gapdh, Gcsh, Gdi2, Gjc1, Glud1, Rpl15-ps6, Gm10123, Gm10163, Gm10275, Gm10288, H2-T7, Gm12918, Zfp991, Zfp988, Zfp980, Zfp981, Zfp992, Gm13722, Gm15427, Gm15500, Gm17131,
Gm17132, Rpl35rt, GM21897, Gm28438, Gm42927, Gm4366, Gm5537, Gm5641, Rps7-ps3, Gm7536, Gm9794, Gm9843, Tdg-ps2, Gm9892, Gnb1, Gpc4, Gpx4, Gstp2, Hat1, Hdac6, Hdgfl2, Hectd1, Hip1, Hjurp, Hmga1,
Hnrnpa1, Hnrnpd, Hnrnpdl, Hsp90ab1, Hspa4, Hspa8, Hspd1, Hspe1, Htra1, Id3, Ifitm1, Ift46, Igf2bp1, Igfbp2, Impdh2, Inpp5d, Ints3, Ipo7, Ist1, Itga3, Jpt2, Kars1, Kat6b, Kirrel1, Kit,
Klhl13, Kras, Krt18, Krt8, Lars2, Lasp1, Ldha, Ldhb, Llgl2, Lmnb1, Lmnb2, Lmo7, Lonrf1, Lrpap1, Lypla1, Macroh2a1, Manba, Map4, Map4k4, Mapt, Marcksl1, Mb21d2, Mcam, Mcm6, Mcm7,
Mdh2, Mdm2, Mfge8, Mkrn1, Mlf2, Mllt6, Morf4l1, Mpzl2, Mreg, Mrfap1, Msh2, Msh6, mt-Atp6, mt-Co2, mt-Cytb, mt-Nd1, mt-Nd2, mt-Nd4, mt-Nd6, Mta3, Mthfd1, Mybbp1a, Myh9, Mylpf, Myl12a,
Myo1c, Myof, Nabp1, Naca, Nanog, Nap1l1, Ncaph2, Ndor1, Nfatc2ip, Nhp2, Nme2, Noc2l, Noct, Nop53, Npm1, Nr1h2, Nr6a1, Nrdc, Nudc, Nup62, Nup62cl, Nup88, Ooep, Pabpc1, Paics,
Park7, Parp1, Pcna, Pes1, Pfkl, Pfkp, Pgam1, Pgk1, Phf11d, Phf3, Pign, Gpi1, Pim1, Pkm, Pkp4, Plcb3, Plk2, Pnma5, Pole, Polr2e, Polr2m, Ppia, Ppp1cb, Ppp1r10, Prdx1,
Prelid1, Prmt5, Prtg, Psma2, Psma4, Psmb1, Psmb3, Psmd12, Psmd2, Ptges3, Ptk7, Ptprf, Qars1, Rab18, Rack1, Ralgds, Raly, Ran, Ranbp1, Rbm8a, Rbms1, Rbms2, Rcor2, Rex2, Rhoa,
Rhox5, Rnf213, Rnf7, Rnps1, Rpap1, Rpe, Rpl10, Rpl10-ps3, Rpl10a, Rpl10a-ps1, Rpl11, Rpl13, Rpl13a, Rpl14, Rpl14-ps1, Rpl15, Rpl15-ps3, Rpl17, Rpl18, Rpl18a, Rpl19, Rpl21, Rpl22, Rpl23, Rpl23a, Rpl24,
Rpl26, Rpl27, Rpl27-ps3, Rpl27a, Rpl28, Rpl28-ps1, Rpl29, Rpl3, Rpl30, Rpl31, Rpl32, Rpl34, Rpl35, Rpl35a, Rpl36, Rpl37a, Rpl38, Rpl39, Rpl39-ps1, Rpl4, Rpl41, Rpl6, Rpl7, Rpl7a, Rpl8,
Rpl9, Rplp0, Rplp1, Rplp2, Rps10, Rps11, Rps12, Rps12-ps3, Rps13-ps1, Rps14, Rps15, Rps16, Rps16-ps2, Rps17, Rps18, Rps19, Rps2, Rps20, Rps21, Rps23, Rps23-ps1, Rps24, Rps25, Rps26, Rps27,
Rps27a, Rps28, Rps29, Rps3, Rps3a1, Rps4x, Rps5, Rps6, Rps6-ps4, Rps7, Rps8, Rps9, Rpsa, Rpsa-ps10, Rrbp1, Ruvbl1, Ruvbl2, S100a11, Sash1, Setx, Sfmbt2, Skp1, Slc20a1, Slc25a1, Slc25a4,
Slc25a5, Slc29a1, Slc2a1, Slc38a6, Sms, Sned1, Snx2, Snx5, Sparc, Sptan1, Sptbn1, Srebf2, Ssrp1, St8sia1, Stard8, Stip1, Suz12, Tagln, Tagln2, Tbc1d13, Tcea1, Tceal9, Tcp1, Tdg-ps, Terf1,
Tex15, Tex264, Tfap2c, Tfcp2l1, Ticrr, Tjp2, Tln1, Tmem72, Tmsb4x, Tomm40, Top3b, Tpd52, Tpi1, Tpm1, Tpm4, Trh, Tspan9, Tuba1a, Tubb5, Tubb2b, Tubb6, Uba52, Ube2s, Ubxn2a, Ulk1,
Urgcp, Uri1, Usp48, Utf1, Utp6, Vangl1, Vcp, Vdac1, Wdr5, Xpnpep1, Xpo5, Ybx1, Yes1, Ywhae, Ywhag, Ywhaq, Ywhaz, Zfp488, Zfp534, Zfp600, Zfp706, Zscan4f

Gene set: LMNB1 Embryonic Stem Cells Knockout GSE62684
Study: GSE62684
